# CPC002 PC3 24H-digoxigenin-10.0

Organism: Homo sapiens
Source: Enrichr library LINCS L1000 Chem Pert
Set type: genes differentially expressed after treatment with a drug or compound
Resource: https://clue.io/

Up-regulated or higher (178):
ABCD3, ACAP1, ACSF2, ADCYAP1, AGO2, AK2, ALDH18A1, AMDHD2, ANGPTL2, AP2S1, APOE, APOO, APOOL, ARC, ARHGAP19, ARHGAP28, ARHGAP33, ARHGAP35, ARID5B, ASIC2, ATP11A, ATP1A1, ATP5F1D, ATP5MJ, ATXN10,
BAP1, BCL6, BTN2A2, BTN3A3, C11orf71, C1orf116, CACNA1B, CACNG4, CACNG5, CASP10, CASP8, CCDC59, CCL17, CCND2, CD44, CDH6, CEACAM21, CELF3, CEP104, CEP72, CEP76, CERS4, CETN1, CFH, CHD8,
CHI3L1, CHMP1B, CLDN7, CNPY2, CNTNAP2, COL6A1, CPLX2, CREB1, CRNKL1, CSTF2T, CTBP1, CTRB2, CYP46A1, CYP51A1, DDX28, DHTKD1, DICER1, DMTF1, DPM2, DPYSL3, DSG2, DTL, DTNA, DTWD1, DYRK2,
EDEM3, EGF, EGFR, EMC7, EN1, EPOR, EPS15, ERAP1, ESR1, EVL, FAAP100, FBXL12, FOSL2, FOXC2, FRY, FTSJ3, FUT3, FZD3, GCFC2, GCNT2, GJD2, GLMN, GLO1, GOLGA1, GPR107,
GRIN2A, GRM5, GTF2H2B, GULP1, GZMA, H2BC4, HAVCR1, HCK, HEATR1, HIPK3, HNF4G, HOMER2, HOXA1, HSPH1, IGHM, IL16, INKA2, ITGA2B, JPT2, KIRREL1, KLK8, LAP3, LILRA6, LINC00588, MELK,
MYOZ2, NABP1, NOS3, NOX4, NOX5, NPTN, NSUN6, NUSAP1, OGG1, PHKB, PKP3, PLCE1, PLSCR3, PNP, POLR1C, POU5F1P4, PPIC, PPIL2, PRCP, PRKAG2, PRKCI, PSIP1, PSMA2, PSTPIP2, PTMA,
PTPN21, PTPRF, PWP1, RAB11A, RAD50, RAD51C, RAP1GAP, REG1CP, RGS1, RNGTT, SERPINB2, SMYD3, SYK, TAF1A, TAF4, TBC1D1, TBXA2R, TCP10L3, TFPI, TGFB2, TNK2, TPI1, UBE2C, UBQLN2, VWA7,
XPNPEP1, ZNF16, ZNF512B

Down-regulated or lower (169):
AASDHPPT, ABCA2, ABCC8, ABCG1, ABHD6, ACAT1, ACYP2, ADAM20, ADCK2, ADGRB3, AKAP1, AKAP13, AKR1C1, AKT3, ALMS1, ALOX5AP, ALPK3, ALX4, AMACR, AMIGO2, ANKRD12, ANXA2P1, APOL5, APRT, ARHGAP15,
ARHGAP25, ARHGAP33, ARHGEF12, ARL3, ASAP3, ATP2B3, ATP7A, ATXN7L1, AURKA, B3GALT1, B9D1, BBLN, BBS10, BHLHE40, BLOC1S1, BNIP3L, CA4, CACNB1, CACNB2, CADM4, CANT1, CAPN3, CAPNS1, CASKIN2, CAT,
CCDC144A, CCDC28B, CCDC33, CCDC85C, CCHCR1, CCN2, CCNL2, CCR1, CD24, CD55, CD81, CD84, CDC14B, CDK13, CDK9, CEACAM5, CEACAM6, CENPC, CENPN, CEP97, CHD3, CHIC2, CHN2, CLEC4M, CLN3,
CNOT4, COIL, COPB2, CREB1, CROCCP3, CSNK2A1, CSPG4, CSTF1, CTSE, DAG1, DCAF6, DCC, DCP1A, DCPS, DHX29, DHX9, DYNC2LI1, EFNA5, EID1, EIF3K, ELP5, EML3, EP300, EVA1B, EXOSC1,
FAM174B, FAM53B, FAR2, FBXO11, FBXO38, FER, FEZ1, FGF18, FKBPL, FMO5, FOXG1, FOXO4, FPR1, FXYD6, GABPB1-IT1, GNAT1, GNB1, GRB10, GRB14, GSDMD, H3C11, H3C7, HAND2, HBB, HBQ1,
HDAC6, HESX1, HFE, HGFAC, HIVEP2, IGF2R, JADE2, KDR, KIAA0509, KLHL27, LBR, LPGAT1, LYRM1, MAGOHB, MAP4K4, MAPKAPK2, MVB12B, NOSIP, NPBWR2, NPEPL1, NPRL2, NPY4R, NR2C2, NR2E1, OXA1L,
OXSM, PCM1, PGGHG, PLA2G2E, PLS1, PLSCR1, PMP22, PRR5, RARB, RETREG2, RNPS1, RUVBL1, SLF2, TAT, TBX3, TMCO1, TMEM268, TRIM2, XRCC4
